Organism: Mus musculus
Source: Enrichr library Gene Perturbations from GEO
Set type: genes differentially expressed after knockdown, knockout, mutation or overexpression of the named gene
Resource: http://www.ncbi.nlm.nih.gov/geo/

Up-regulated or higher (328):
Aco2, Acot7, Actb, Actg1, Akr1a1, Aldoa, Aldoc, Amph, Ap2m1, Aplp1, Apoe, App, Arpc2, Atp1b1, Atp5f1a, Atp5f1d, Atp5mc3, Atp5me, Atp5mf, Atp5pb, Atp5pd, Atp5pf, Atp6ap1, Atp6ap2, Atp6v0c,
Atp6v0d1, Atp6v1a, Basp1, BC094435, Bex1, Bex2, Bex3, Bhlhe22, Bnip3, Bsg, Calm2, Calr, Cct5, Cct6a, Cd24a, Cd81, Cfl1, Chchd2, Chmp4b, Ckb, Cntn1, Cox4i1, Cox5a, Cox5b, Cox6a1,
Cox6b1, Cox6c, Cox7a2, Coxfa4, Cpe, Crmp1, Cst3, Ctnnb1, Ctxn1, D430019H16Rik, Dbi, Ddn, Dnaja1, Dner, Dpysl2, Dstn, Dynll1, Dynll2, Eef1a1, Eef1a2, Eef1b2, Eif3f, Eif4a1, Eif4a2, Eif4g2,
Eif5a, Enc1, Eno1b, Erdr1x, Erh, Ero1a, Fabp7, Fnbp1l, Fth1, Ftl1, Gabarap, Gap43, Gapdh, Glul, Gm10268, Gm10269, Gm10335, Gm10709, Gm12191, Gm12508, Gm13363, Gm13430, Gm16374, Gm16409, GM19420,
GM19558, Gm2710, GM3601, Gm4076, Gm5526, Gm5805, Gm6788, Gm8225, Gm9790, Gnb2, Gng3, Gpi1, Gpm6a, Gpm6b, Gpx4, H2ac23, H2az1, H3f3b, H3f5, Higd2a, Hmgb1, Hmgn1, Hmgn2-ps1, Hsbp1, Hsp90aa1,
Hsp90ab1, Hspa8, Hspd1, Iqschfp, Itm2c, Laptm4a, Ldha, Ldhb, LOC100044627, LOC100048552, LOC100503055, LOC100503721, LOC630855, Ly6h, Fez1, Map1lc3a, Marcksl1, Matr3, Mdh2, Mfge8, Mif, Mlf2, Morf4l1, Morf4l1-ps1, Morf4l2,
Mpc1, Pfn2, Mrfap1, Mt1, Mt2, Mt3, Psap, Myl6, Naca, Nbea, Nckap1, Ndfip1, Ndrg4, Ndufa1, Ndufa12, Ndufa13, Ndufa3, Ndufa8, Ndufb5, Ndufv3, Nme1, Nme2, Nnat, Nptn, Nr2f1,
Nrep, Nsg2, Oaz1, Oaz1-ps, Olfm1, Olig1, Oxct1, Pabpc1, Pcbp1, Pebp1, Pgam1, Pgk1, Pgm2l1, Pgrmc1, Pkm, Ppia, Ppp1ca, Ppp2r1a, Prnp, Psma2, Psmb4, Psmb7, Ptges3, Ptma, Rab3a,
Rbbp7, Rheb, Snurf, Rpl10, Rpl10a, Rpl11, Rpl13, Rpl13a, Rpl15, Rpl17-ps10, Rpl17-ps9, Rpl18, Rpl18a, Rpl19, Rpl23, Rpl23a, Rpl24, Rpl26, Rpl28, Rpl3, Rpl31-ps12, Rpl32, Rpl35, Rpl35a, Rpl36al, Rpl36a,
Rpl37a, Rpl37rt, Rpl38, Rpl39-ps1, Rpl4, Rpl41, Rpl6, Rpl7, Rpl7a, Rpl8, Rpl9, Rplp0, Rplp1, Rplp2, Rps10, Rps11, Rps14, Rps15, Rps15a, Rps16-ps2, Rps17, Rps18-ps6, Rps2, Rps20, Rps21,
Rps23, Rps24, Rps26, Rps27a, Rps27rt, Rps28, Rps29, Rps3a1, Rps4x, Rps5, Rps6-ps4, Rps7, Rps8, Rpsa, Rtn1, Rtn3, Scg3, Sdhb, Selenow, Septin5, Serinc1, Serpine2, Slc25a4, Snap25, Snap47,
Snca, Snrpe, Snx17, Snx3, Acat2, Sparcl1, Stmn1, Stmn2, Stmn3, Stmn4, Swi5, Tecr, Tkt, Tma7, Tmsb10, Tmsb4x, Tomm6, Tpi1, Tsc22d1, Tspan13, Tspan3, Tspan7, Tspyl4, Tuba1a, Tuba1b,
Tubb2a, Tubb2a-ps2, Tubb2b, Tubb3, Tubb5, Ubb-ps, Ubc, Ube2e1, Uba52, Uchl1, Uqcr11, Uqcrb, Uqcrc2, Uqcrfs1, Uqcrh, Vbp1, Vcp, Vdac1, Vdac2, Vdac3, Vti1b, Wasf1, Ywhab, Ywhae, Ywhah,
Ywhaq, Zbtb18

Down-regulated or lower (272):
1110038F14Rik, 2210016L21Rik, 4930442G15Rik, 4930552P12Rik, Aars1, Aars2, Abi3, Acaa1a, Adat3, Ahcy, Aldh3a2, Allc, Amy2a4, Ang2, Ap1b1, Asb6, Atcay, Atf4, Aurkaip1, Bach2, Bambi-ps1, Bbs5, BC055324, Bgn, Bhmt,
Bloc1s1, Blvrb, Brinp1, Bzw2, C1rb, Capn2, Carlr, Ccdc47, Ccnd1, Ccnd3, Cdh1, Cdsn, Cela1, Cela3b, Cenpi, Chn2, Clu, Cmas, Cnot8, Col6a1, Commd4, Copg1, Cops8, Coq2, Coro2b,
Cse1l, Csk, Csprs, Ctbp1, Ctif, Ctrb1, Cyp2d26, Cyp2e1, Cyp4a10, Cyp4a14, Dad1, Dcp2, Ddx42, Defa-rs10, Defa5, Dnajc7, Dppa5a, Dusp6, E2f2, Ears2, Ebp, Efl1, Emg1, Eml3, Eno1,
Entpd2, Ercc5, Etv5, Faap24, Fabp5, Fah, Fam149a, Fau, Ferry3, Fkbp10, Fkbp8, Flcn, Fmc1, Fmo1, Gamt, Garin2, Gchfr, Gga2, Galt, Git1, Glmp, Gm14226, Gm1965, Gpc1, Gpr61,
Grhl1, Gstt3, Hba-x, Hdac1, Hdac4, Hdac7, Hes1, Hey1, Hey2, Hps4, Hspb9, Idh3b, Ier5, Iffo1, Ifi30, Ift70b, Inpp5a, Itgb1bp1, Jpt2, Kera, Kif2c, Klk1, Krt1, Lamp1, Leng8,
Lim2, LOC100504120, LOC664787, Lrif1, Lrrc19, Lrrc74b, Lyz1, Maea, Mael, Map7d1, Mapkapk3, Mars1, Matn2, Mcpt4, Mex3b, Mex3c, Mfap5, Mgat4b, Mgst1, Mrpl24, Mrpl37, Mrpl46, Ms4a1, Mtmr12, Myl12a,
Myoz1, Nbeal2, Ncapd2, Ndufa2, Ndufb3, Nfe2l1, Nifk, Nmur2, Nop2, Npdc1, Nr1h2, Nsmce4a, Ntan1, Ntsr1, Nucb1, Oaf, Oas1h, Oca2, Olfml1, Olfml2a, Otud1, Oxct2a, Pdia4, Pex11a, Pex13,
Pheta1, Pitpna, Pls3, Polg2, Pon1, Popdc3, Prelid3a, Prps1l3, Prss35, Ptp4a1, Pvalb, Pxdn, Rab11fip5, Rai2, Rangrf, Rasa3, Rdm1, Reg3b, Rev1, Rgcc, Rhox13, Rnase1, Rnaseh2c, Robo4, Rpl7l1,
Rps6, Sav1, Scpep1, Sdc1, Sec13, Sec23b, Sema4a, Serpinf1, Serping1, Sf3b4, Sft2d3, Sftpb, Sgtb, Sh2d3c, Sh3bp1, Sh3pxd2b, Sirt2, Slc25a15, Slc30a7, Slc44a2, Slc4a2, Slc6a8, Smarcal1, Smim7, Snrpd1,
Snrpd2, Spanxn4, Spg21, Srpk1, St6galnac2, Sumo2, Sv2b, Tbc1d10c, Tdrg1, Tekt4, Tent5c, Thap11, Ticam1, Tinf2, Tlcd1, Tmem14c, Tmem175, Tmem184b, Tnfaip1, Tnfrsf18, Tnp1, Tpsg1, Tpst2, Tspyl5, Tuft1,
Txk, Ube2a, Ubqln3, Ugt2b37, Ulbp1, Vamp8, Vcpkmt, Vps26a, Wdhd1, Wdr36, Wdr38, Wrap53, Xkr5, Ypel5, Zbed6, Zc3h12a, Zc3h18, Zfp217, Zfp688, Zfp74, Zfp750, Sp2

Set: Nlgn3 KD mouse GSE47150 sample 363
Study: GSE47150
